Organism: Homo sapiens
Source: Enrichr library LINCS L1000 Chem Pert
Set type: genes differentially expressed after treatment with a drug or compound
Resource: https://clue.io/

Up-regulated or higher (46):
- LOC644450
- FAM234B (family with sequence similarity 234 member B)
- CD6 (CD6 molecule)
- DECR2 (2,4-dienoyl-CoA reductase 2)
- RFX1 (regulatory factor X1)
- ACO2 (aconitase 2)
- PKLR (pyruvate kinase L/R)
- DENR (density regulated re-initiation and release factor)
- NOL7 (nucleolar protein 7)
- DOCK6 (dedicator of cytokinesis 6)
- CGREF1 (cell growth regulator with EF-hand domain 1)
- IL17RC (interleukin 17 receptor C)
- RPL18 (ribosomal protein L18)
- PLSCR2 (phospholipid scramblase 2)
- CYB561D2 (cytochrome b561 family member D2)
- SERPINB3 (serpin family B member 3)
- RFNG (RFNG O-fucosylpeptide 3-beta-N-acetylglucosaminyltransferase)
- FHL1 (four and a half LIM domains 1)
- APBA1 (amyloid beta precursor protein binding family A member 1)
- PTPRC (protein tyrosine phosphatase receptor type C)
- SIKE1 (suppressor of IKBKE 1)
- ARHGAP35 (Rho GTPase activating protein 35)
- ELP4 (elongator acetyltransferase complex subunit 4)
- GHRHR (growth hormone releasing hormone receptor)
- SLC29A1 (solute carrier family 29 member 1 (Augustine blood group))
- AP1M2 (adaptor related protein complex 1 subunit mu 2)
- SLC3A2 (solute carrier family 3 member 2)
- RGS5 (regulator of G protein signaling 5)
- PTMA (prothymosin alpha)
- ADSS2 (adenylosuccinate synthase 2)
- HNRNPH2 (heterogeneous nuclear ribonucleoprotein H2)
- LIMCH1 (LIM and calponin homology domains 1)
- PLXNA1 (plexin A1)
- CALML4 (calmodulin like 4)
- C1orf35 (chromosome 1 open reading frame 35)
- RFPL2 (ret finger protein like 2)
- NQO2 (N-ribosyldihydronicotinamide:quinone dehydrogenase 2)
- HCG4B (HLA complex group 4B)
- ADGRV1 (adhesion G protein-coupled receptor V1)
- FRZB (frizzled related protein)
- KAZALD1 (Kazal type serine peptidase inhibitor domain 1)
- CORO1A (coronin 1A)
- RIMS2 (regulating synaptic membrane exocytosis 2)
- BFAR (bifunctional apoptosis regulator)
- DDB2 (damage specific DNA binding protein 2)
- CREBL2 (cAMP responsive element binding protein like 2)

Down-regulated or lower (37):
ABCE1, AK2, ALDH1A3, AP3S2, APRT, ATP2A3, BTBD7, CAPN9, CD4, CEP104, COX7A2, CRB1, DDR2, FOXM1, GMFB, HAX1, HBB, INHBE, ISG20L2, ITGB5, KIF15, LPCAT4, MFNG, NAV2, NFIB,
NPM1, NRIP3, PDE4DIP, PPFIBP2, PPP2R5D, PRLH, RPA3, TCF12, ZNF821, ZNF862, ZWILCH, ZWINT

Gene list: CPC012 HCC515 6H-BRD-K71574320-10.0
